Organism: Homo sapiens
Source: Enrichr library Gene Perturbations from GEO
Set type: genes differentially expressed after knockdown, knockout, mutation or overexpression of the named gene
Resource: http://www.ncbi.nlm.nih.gov/geo/

Up-regulated or higher (324):
GYS2, FAM138D, C11orf96, SLCO1B3, MS4A4A, MMP13, AFM, XIST, RGR, KRT14, TIMP4, TRPA1, CST9, LOC401433, SPRR2B, CHGB, NEU2, BIRC8, OR52L1, ZMAT1, TNFSF18, LOC100130761, SRRM4, SLC2A3, ADAMTS12,
C9orf152, LOC100132111, YIPF7, CAPN6, DMBT1, ACSM2B, UBE2DNL, TAS2R8, DOCK10, GSDMC, LOC100132005, NNMT, DKFZP451A211, KRT39, ZBED2, STYXL2, LINC02913, GARIN4, NEURL3, TAS2R39, TRPC7, DGKE, APOBEC3C, LOC100130278, APCDD1L,
CASP12, KCNK2, CLLU1, BARX2, GPR55, STON2, PSG2, SATB1, FLJ13744, ENTREP2, CPNE6, OR2T12, JUN, CD86, CES1, AOAH, ZNF835, CD247, CXCR4, LOC284930, SLC28A3, LOC100129112, LOC643962, C2CD4A, PHF24,
LINC01565, FLJ45079, MMP8, CDYL2, SP3P, AKR1C8, MGC45800, ASB2, ATP10D, LOC283485, TIE1, SPATA9, CDRT15P1, SOX2, NLRP12, TGFB2, KRTAP15-1, TSHZ2, WFIKKN2, NTMT2, CREB5, SPATA18, CYP1B1-AS1, LOC100287477, NRG1,
CEACAM3, FN1, LOC100128988, KCNK12, CLEC4C, SERPINA9, LYPD1, LOC100128035, MILR1, FAM169BP, PLIN1, C2orf78, SLCO5A1, LOC729739, CXCL9, HAPLN4, ODAM, ASCL2, PADI1, DAO, SPANXA1, BLK, ATOH1, GRM2, ANKRD1,
DEFB128, MYH11, LOC152225, GNAS-AS1, LRIT3, LOC400756, MAPK4, SMAD7, BHLHA15, KRTAP21-2, IFNA16, CPA4, EPGN, HAS2-AS1, ENTREP1, OR7D4, KRTAP3-1, GMNC, PTF1A, ARSJ, HTRA1, RAB44, SOX4, CFHR2, PDE6B,
POLN, ANGPT1, LINC00477, NXPH2, LILRB2, LOC729911, ITGAL, KCTD4, TERB1, ARHGAP15, MMP16, WDR86, OR2M3, LYZL1, FATE1, MGAT3, KRT34, CHRND, LY6S-AS1, CYRIA, RNF152, LOC100130540, S1PR1, GADD45G, OTC,
ATOH7, FSTL5, LOC100132240, IGSF5, HAS2, MAMDC2, CES1P2, CALHM4, TIPE3, EBI3, PRSS37, NEU3, TEX44, TTC16, KRIT1, SCN2B, RPL36AP33, HSD11B1, LRP2BP, LTA, PRR5L, G0S2, SLC22A16, IL22RA2, CXCR5,
LOC100130458, AKR1B15, FST, CCDC39, CD22, NEUROD1, CCDC27, PI15, ZNF491, FGF9, MMP24, PRPH2, SPZ1, ALOX5, AEBP1, IL23R, LILRA5, LOC100132850, A2M, TRIM71, VIM, P2RY12, NOG, GRIN2B, MOGAT1,
NMRAL2P, TMEM150C, UCMA, HTN1, SAA4, TGFBI, DGKH, BEAN1, CDK6, PTPN22, SAA1, ISM1, SAMD4A, RASSF8, MOB3B, NPCDR1, MRS2P2, LY6K, OR2T4, KDM5A, AKR1B10, IL1A, RHO, LCT, MMRN1,
TMEM14EP, LOC100509091, GRPR, SCEL, LOC392364, SEC14L5, SSPN, PNLIPRP3, RNF43, ARR3, KEL, CBLN2, NOS1AP, CD96, GPR61, ANGPT2, OR2M2, CAPN8, CPEB2, IL1B, MAL, PGBD5, VSNL1, SH3RF2, NLRP7,
SLC2A14, WDR62, MTTP, ZNF285CP, OR51G2, APOBEC3G, C1orf226, LOC253805, RFLNA, RPL39L, SPARC, LOC100127972, NRCAM, COL2A1, KYNU, TEDDM1, AXIN2, CCN2, PLK2, HDAC9, KRTAP20-4, CABP7, CES4A, PRX, IGSF11,
OR5AC2, VSX2, LRGUK, SAMD7, SSX1, GLIS3, TBPL2, FOXA2, GFI1B, CSPG4P1Y, LOC100507634, SVOPL, QPCT, LOC653581, DRD1, OR52B4, IVL, LINC00304, FLJ43944, TTTY7, DCLK1, SEPHS1P1, VSTM2L, PTH

Down-regulated or lower (276):
AADACL2, ABCA13, ABCG8, ANXA10, ARHGAP25, ARPP21, ASB15, ATP8B1, ATXN8OS, BHMT, BIN2, BPIFA2, BPIFA3, BST2, C3orf36, C4orf54, C6orf118, CA10, CACNA2D4, CADM1, CADM2, CASP1, CCL14, CCN5, CCR2,
CCRL2, CD33, CD3G, CDKL2, CDRT15, CDRT7, CDY2A, CFB, CIB4, CKMT1A, CLDN11, CLEC2A, CLEC6A, CNGA2, CNN2, CNTNAP4, COL9A1, CREB3L3, CRHBP, CSF2RA, CSN1S2BP, CXCL10, CYYR1, DCAF12L1, DDAH1,
DDO, DDR1, DDX60, DEFB109B, DENND2B, DIRAS3, DISC2, DLX6, DNMBP-AS1, DOCK2, DPY19L2P1, EDIL3, ENPEP, FAM24A, FEZF1, FEZF2, FHL5, FLJ32955, FLJ39080, FLJ46066, FMO5, FOXJ1, GASK1B, GBP1, GJB6,
GLRA3, GNAT1, GNG3, GPR151, GSC, GSTA7P, H1-5, HAO2, HBCBP, HCG9, HTR5A, HTR7, ICAM2, IFI16, IFI6, IFIT1, IFITM1, IFNB1, IGFL4, IGSF23, IGSF6, IKBKE, IL12A, IL20, IL20RA,
IL33R, ITLN1, JAKMIP2, KCNC2, KCNJ8, KCNU1, KERA, KIAA0485, KIF5C, KIR2DL2, KLHL3, KRT72, KRTAP4-4, LAMB4, LAX1, LGR5, LHFPL3, LINC00242, LINC00313, LINC00320, LINC01630, LINC01699, LOC100127951, LOC100128727, LOC100129324,
LOC100129924, LOC100130111, LOC100130269, LOC100130573, LOC100130880, LOC100131691, LOC100131820, LOC100132071, LOC100192426, LOC100505635, LOC100507073, LOC149684, LOC152274, LOC157931, LOC280665, LOC283112, LOC284108, LOC284244, LOC285766, LOC340107, LOC343052, LOC401098, LOC401324, LOC541473, LOC553137,
LOC643441, LOC729658, LOC731424, LRRC3B, LUZP4, MAGEA9, MAT1A, MC2R, MDS2, MIR1-1HG, MIR137HG, MRAP, MYH15, NFE2L2, NLRP9, OAS1, OCR1, OLIG1, OOSP1, OPCML, OR10K2, OR10Z1, OR1F1, OR1I1, OR2A25,
OR2G2, OR3A2, OR4K5, OR4N2, OR5AR1, OR5B21, OR5J2, OR6C3, OR6K3, OR6V1, OR8B12, OR9G4, PCDH7, PIGR, PIP5K1P1, PKIB, PLP1, POU2AF1, PPIP5K2, PPP1R3A, PRAMEF12, PRKCB, PRKCQ, PRO0471, PRR15L,
PRTG, PSG9, PTPRD, RAMAC, RASEF, RGPD1, RIPOR2, RIPPLY2, RNASE11, RPS6KA5, S100A8, SAGE1, SAMSN1, SCGB1C1, SCGB1D1, SCN2A, SCN9A, SELE, SELENOP, SERPINA3, SERPINB10, SERPINB3, SERPINB4, SHISA9, SIGLEC10,
SIK1, SIT1, SLAMF7, SLC17A2, SLC46A2, SLC9A9, SNHG8, SNORA37, SOX11, SOX21-AS1, SPATA19, SPATA31J1, SPINK4, SPRR2G, SRGN, STAT5A, TCF24, TCL6, TCP10L2, TDO2, TEKTL1, TEX28, TGM4, THRSP, THSD7A,
TLR4, TMEM229A, TMEM232, TMPRSS12, TMT1A, TRIM60, TSPAN2, TSPYL6, TTTY10, TTTY5, TUB, TXNIP, UBA7, UBE2QL1, UGT2A2, UGT2B7, WFDC10B, WFDC2, XAF1, ZAR1, ZNF432, ZNF501, ZNF529, ZNF750, ZNF772,
ZNF804A

Gene set: DDR1 knockdown human GSE39207 sample 1943
Study: GSE39207
